# Pioglitazone-300 mg/kg in Corn Oil-Rat-Liver-3d

Organism: Rattus norvegicus
Source: Enrichr library DrugMatrix
Set type: genes differentially expressed in rat or human cells and tissues after a compound
Resource: https://ntp.niehs.nih.gov/drugmatrix/

Up-regulated or higher (295):
Sar1b Tmem208 Ndufb8 Retreg1 RGD1561181 Amacr Nupr1 Tars1 Tmem256 Lcat Suclg1 Zfand6 Ifrd1 Cdo1 Rps17 Mrpl28 Sqor Rab29 Mrps35 Nme1 Polg2 Tmem150a Ehhadh Azgp1 Srsf11
Lamp2 Txn1 HIAT1 Ammecr1l Sult1e1 Fetub Prdx4 Tacr1 Mrpl9 Fabp7 Commd6 Ivd Akr1a1 Sorbs1 Oas1k Skic8 Glul Atp1b1 Rpl23 Tgoln2 Mvd Nob1 Pfkfb1 Herpud1 Psmb10
LOC120101643 Sds Fads2 LOC679725 LOC690768 Slc27a2 Mrps33 Fmo3 Acadl Ccl6 Glyatl2 Ilk Tnfsf12 Map4k3 Popdc2 Acat1 Glod5 Bri3 Decr1 Acaa1b Hsd17b2 Serpina3n Mrpl32 Cyp51 Arf5
Abcb11 Fabp1 Selenbp1 Acadvl Amfr Kgd4 Ppp1ca Serpind1 Ndufs2 Erlin1 Cisd1 Dmac1 Selenof Nubp1 Churc1 Ndfip1 Rpl35a Ndufb11 Bet1 Nlgn2 Hadh Gtf2h5 Rdh16 Mtx2 Iah1
Cyp8b1 Atp5f1a Auh Pdcd6 Dusp11 CES5 Mcee Clic2 As3mt Dnpep Park7 Asgr2 Ran Pccb Sdc2 Psmb3 Mrps14 Rcl1 Baat Emc3 Map2k5 Cpt1a Hspe1 Psmb4 Atp5mc1
Aifm1 Cd302 Sdhb Isca2 Acsm2 Rdh11 Rpsa Gck Hdip1 Aldh6a1 Tmem14c Serpina10 Hadhb Ndufa10l1 Vmp1 Mrps23 Washc3 Pnpla2 Nit1 Clu Irf7 Trpm7 Rps10 Bckdhb Mrpl16
Snx5 Proc Mrpl30 RT1-Da Hexa Cdc50a Msmo1 Serping1 Ube2b Eif2s1 Tmt1a Acsl4 Tpt1 Txndc12 Zfp354a Selenoh Cyb5a Cox7a2l Slc38a2 Dpys Mpc1 Psme2 C9 Psma6 Chka
Pyroxd2 Cmbl Mat2b Gdi2 Sc5d Tmem176a Yipf1 Ubl3 Cyp7a1 Trappc6a Aox1 Gchfr C1qbp Rpl39 Cyp3a23-3a1 Wtap Alb Acaa2 Ugdh Sdf4 Serpina3m Rps11 Chrac1 Ndufa3 Mgmt
Apoa5 Nrbp2 Ephx2 Cbr4 Ldhd Tmem205 Enc1 Rnase4 Ftcd Ndufa5 Gckr Hsd17b10 Higd2a Comtd1 Nudt4 Pbld1 Txnip Eef2 Rpl10 Rpl32 Atp6v0b Pnpt1 Tmem11 Slc22a18 Nit2
Hao2 Rpl12 Grpel1 Snx2 Hmgcr Nme2 Wfdc2 Mrpl53 Cela1 Inmt Cyp2e1 Pitrm1 Pmpca C4bpa Hacl1 Dram2 Rbks Echdc1 Gfm1 Npm1 Pxmp2 Slc19a2 Eif5 Cyp3a18 Pdcd6ip
Mrpl43 Tmed7 Naxd Smim14 Rps20 Rab11a Rbis Cstb Lamtor2 Stat3 Mrps28 Dhrs7 Uqcrc2 Aadac Eif2s2 Tmem223 Immt Lurap1l C5h1orf50 Swi5 Timm8a1 Gch1 Retsat Cyp2a2 Rapgef5
Ctsh Ndufv2 F10 Psmb7 Hhex Ltap1 Cox7b Cd74 Wbp1l Acadm Cnppd1 Atp5mc3 Tbca Plpp5 UGT1A6 Il6r Trap1 Timm10 Aadat Rnls

Down-regulated or lower (305):
Abcc6, Abi1, Acly, Acox1, Acsl1, Acta2, Acy1, Adh1c, Adi1, Adipor2, Agpat2, Ahcy, Akr1c14, Akr1d1, Akr7a3, Alad, Aldh3a2, Anapc5, Ang, Anp32e, Apcs, Apoa1, Apoa2, Apoe, Arap1,
Arhgef19, Asgr1, Asic3, Atp5mc2, Atp5po, Babam2, Bkgd, Bzw1, C18h18orf32, C1h11orf58, C2, C4bpb, Ca3, Ca5a, Calm2, Capn15, Cavin3, Cbs, Ccdc47, Cd14, Cd1d1, Cdc42, Ces1c, Cfl1, Cideb,
Cisd3, Clp1, Clpx, Coa5, Col18a1, Comt, Copz1, Coq3, Coq9, Cox5a, Cpb2, Creld2, Csad, Csrp1, Cth, Cxxc5, Cyp1a2, Cyp2c11, Cyp2c22, Cyp2c6, Cyp2f4, Cyp4f6, Dab2ip, Dapk1, Dcxr,
Dennd2b, Dgat2, Dhrs3, Dio1, Dmgdh, Dusp3, Ei24, Eif4g2, Emc10, Ephx1, Erp29, Esd, Etfb, F5, Faap24, Fads1, Fasn, Fbxo9, Fbxw5, Furin, G0s2, G6pc1, Gadd45a, Gamt, Gbe1,
Gc, Gclc, Gclm, Gda, Ghdc, Gk, Gldc, Gnmt, Gnpnat1, Gpat4, Grhpr, Gsta2, Gstm1, Gsta3, Gucy1b2, Hal, Hp, Hpn, Hprt1, Hsd17b6, HSD3B, Hspa5, Hspa8, Hspb3, Ibsp, Id2,
Igfbp3, Inhbe, Insig2, Itih3, Itih4, Jtb, Jun, Kank1, Katnbl1, Kcna2, Khk, Pnp, Kmo, Kynu, Lamtor1, Larp4b, Ldha, Ldhal1, Lipc, Lman1, LOC100125365, LOC685548, Lrp1, Ltbp4, Lypla2,
Macroh2a1, Mal2, Manf, Maob, Mgat4b, Mgst1, Mif, Mogs, Mpst, Mrps5, Mtarc2, Myd88, Myh9, Ndufb10, Nedd8, Nfe2l2, Nfib, Nherf1, Nlrp6, Nme3, Nomo1, Notch2, Npc2, Nptxr, Nqo1,
Nr0b2, Nr1h3, Nsdhl, Nt5e, Oaf, Ola1, Osgin1, Ostf1, Otc, P4hb, Pabir1, Pah, Pck1, Pdia3, Pdia4, Peli1, Pemt, Perp, Pet100, Pfdn5, Pgam1, Pgap6, Pgk1, Phb2, Phlda3,
Pigr, Pklr, Plau, Plg, Plk2, Plpp3, Pmvk, Pnrc1, Pon1, Pon2, Ppa1, Ppif, Ppp1r3c, Prdx1, Prkd3, Prodh1, Prodh2, Prph, Psmd2, Psme1, Psmg1, Pts, Pttg1ip, Rab38, Rack1,
Rad23b, Rarres2, Rbm8a, Rbp1, Rcbtb2, Reep6, RGD1564906, RGD1565157, RGD1565889, Rnf10, Rnf19a, Rnf5, Rpl10a, Rpl18, Rpl29, Rpl6, Rps19, Rps3a, Rps8, S100a16, Samm50, Selenop, Selenow, Sephs2, Serf2,
Serp1, Serpini2, Sert1, Shfl, Shmt2, Sigmar1, Slc16a1, Slc22a7, Slc25a10, Slc25a3, Slc25a30, Slc34a2, Slc6a13, Slpi, Smad5, Smco4, Smpd1, Snw1, Snx3, Sod1, Sparc, Spp2, Sptbn1, Stac3, Stmn1,
Sult1a1, Sult2a1, Sumo3, Tcp1, Tfrc, Tgm2, Timm23, Tle5, Tln2, Tmed2, Tmem97, Tsc22d1, Tspan12, Tspan31, Tst, Ttc13, Ttn, Tuba1b, Tubb4b, Ubqln1, Ugt2b15, Upb1, Uqcrh, Urah, Urod,
Uso1, Vegfa, Zfp36, Zfp36l1
